Set: FAT1
Organism: Homo sapiens
Source: Harmonizome dataset CM4AI KOLF21J CRISPRi Gene Perturbation Atlas
Set type: gene perturbation
Association: gene-gene perturbation associations by differential expression of gene A following perturbation of gene B
Measurement: gene expression by RNA-seq
FAT atypical cadherin 1. This gene is an ortholog of the Drosophila fat gene, which encodes a tumor suppressor essential for controlling cell proliferation during Drosophila development. The gene product is a member of the cadherin superfamily, a group of integral membrane proteins characterized by the presence of cadherin-type repeats. In addition to containing 34 tandem cadherin-type repeats, the gene product has five epidermal growth factor (EGF)-like repeats and one laminin A-G domain. This gene is expressed at high levels in a number of fetal epithelia. Its product probably functions as an adhesion molecule and/or signaling receptor, and is likely to be important in developmental processes and cell communication. Transcript variants derived from alternative splicing and/or alternative promoter usage exist, but they have not been fully described. [provided by RefSeq, Jul 2008] (NCBI Entrez Gene Database, 2195)

Increased expression (252):
GAB3, BARX1, TAF9B, FGF17, GABRA1, AMER2, DDX4, SLC22A13, OR52H1, ZAN, MRLN, SCN10A, NPPC, CLDN9, SACK1A, ZNF99, ALK, AKR7A3, EMCN, PSTPIP1, ALAS2, SMIM41, PPP1R3A, RIBC1, PLAAT4,
H3C13, SV2C, OR2B6, GPAT2, UNC13D, CYP2E1, FAM9C, AKR1C2, LY86, IL23R, CLEC12A, PCDHGA12, RNASE6, TPRX1, CDK5R2, ADGRE1, SH2D6, HES2, KCNJ1, ETV2, GALR2, TMEM176A, GMNC, F2, PTGER2,
PTGFR, CA6, SLC23A3, C19orf67, LVRN, XCL2, XCL1, PRL, FAM229A, ABCA6, PAX3, OIT3, LOC124901872, MCHR1, CLDN16, PNLIPRP2, MYH6, TRPC7, STK39, PLCZ1, OR6F1, TMPRSS7, CYLC2, YPEL4, ZNF728,
SPMIP10, ERLN, C1orf232, LOC122526780, LOC124903372, SRARP, MAJIN, H2BW2, CHCT1, SELP, TREX2, HTR3B, CYP3A4, DSG1, EDAR, PCDHA8, ACTL10, ATP13A4, CFAP65, TSSK4, XPNPEP2, FOXQ1, MIP, PRR18, KL,
MS4A5, LTA, DLK1, ZNF683, PNPLA1, CLDN22, S100B, CCR3, NPFF, SLC6A18, TIGD3, ENDOU, RGCC, LRRC32, PLA2G4F, ANKS4B, SCGB1A1, P2RX6, PDZRN4, IER5L, AGR2, KLK15, KLK11, ECM1, LPAR5,
CARD9, CHI3L2, LRRC46, MYF6, KLF4, AQP6, C11orf91, BTNL9, WFDC6, CD248, CGB7, CLDN34, DRD1, LCNL1, C18orf63, WNT7A, ERICH3, APLNR, LYL1, FAM135B, CARNS1, KLK9, ITGAD, TGM6, SLX1A,
PHGR1, XCR1, PF4V1, POU4F1, GPR149, WNT6, OR51I2, FKBP1C, TMEM52B, NPY2R, G6PC2, OR52N5, OR5A1, LHX2, FITM1, GH1, SPATA9, IL9R, MLC1, RERGL, MAGEA12, C10orf90, CRYBA1, PENK, VAV1,
IFNE, PSMA8, TF, PRKCH, NRSN2, CC2D2B, DIO1, OR4D1, FAM107A, KMT2D, CLIP3, GPM6B, SYNJ2BP, BCL9L, RXRA, QTRT2, B3GALT4, FHL3, KIF21A, TTLL12, NARS2, MARCHF3, GSN, ADRA1B, ISM2,
ARL15, IL6ST-DT, TMEM184A, MUC1, DOCK7, GDI1, PSMB1, KCTD10, NDUFS2, EML3, SORBS1, DDX11, NFE2L1, C11orf58, EIF3F, USP8, SPEG, ZMYM4, SLC4A1, RNF212B, MOB3A, TMEM165, GTPBP10, CADM4, JUN,
ZNF804A, ABCA9, GDPGP1, LOC112694756, MST1R, PIRT, CA9, IDI1, PARN, HADH, SALL3, KBTBD11, MRPS6, SEC24C, LEMD1, RANGRF, GBF1, RSRC2, IMMP2L, HEATR6, C22orf23, UNC5C, MAP3K4, KIAA0319L, GEN1,
TRIP6, SH3BP2

Decreased expression (119):
- GHRHR (growth hormone releasing hormone receptor)
- SLC14A1 (solute carrier family 14 member 1 (Kidd blood group))
- RPS18 (ribosomal protein S18)
- CIITA (class II major histocompatibility complex transactivator)
- PHOSPHO1 (phosphoethanolamine/phosphocholine phosphatase 1)
- ASCL3 (achaete-scute family bHLH transcription factor 3)
- PCDHA7 (protocadherin alpha 7)
- PRB3 (proline rich protein BstNI subfamily 3)
- NRG2 (neuregulin 2)
- KEL (Kell metallo-endopeptidase (Kell blood group))
- P2RX7 (purinergic receptor P2X 7)
- TRAF3IP3 (TRAF3 interacting protein 3)
- SCG5 (secretogranin V)
- EPN3 (epsin 3)
- LAMP5 (lysosome associated membrane protein 5)
- FOXJ1 (forkhead box J1)
- DNAJC5G (DnaJ heat shock protein family (Hsp40) member C5 gamma)
- EPX (eosinophil peroxidase)
- PCDHB4 (protocadherin beta 4)
- CPED1 (cadherin like and PC-esterase domain containing 1)
- MOSPD3 (motile sperm domain containing 3)
- CD34 (CD34 molecule)
- TSLP (thymic stromal lymphopoietin)
- ZNF575 (zinc finger protein 575)
- TEX46 (testis expressed 46)
- CRYZL2P-SEC16B (CRYZL2P-SEC16B readthrough)
- C1orf105 (chromosome 1 open reading frame 105)
- ATP1A4 (ATPase Na+/K+ transporting subunit alpha 4)
- GPHA2 (glycoprotein hormone subunit alpha 2)
- LRRC8C-DT (LRRC8C divergent transcript)
- CFAP126 (cilia and flagella associated protein 126)
- MINDY4B (MINDY family member 4B)
- SNAI2 (snail family transcriptional repressor 2)
- FAM163A (family with sequence similarity 163 member A)
- SPDEF (SAM pointed domain containing ETS transcription factor)
- PIWIL3 (piwi like RNA-mediated gene silencing 3)
- MAMLD1 (mastermind like domain containing 1)
- RSPH10B (radial spoke head 10 homolog B)
- RAB15 (RAB15, member RAS oncogene family)
- MCTP1 (multiple C2 and transmembrane domain containing 1)
- FAT1 (FAT atypical cadherin 1)
- ZNF485 (zinc finger protein 485)
- IGF2BP2 (insulin like growth factor 2 mRNA binding protein 2)
- ADGRD2 (adhesion G protein-coupled receptor D2)
- RIC1 (RIC1 partner of RAB6A GEF complex)
- MAN2B1 (mannosidase alpha class 2B member 1)
- RASSF9 (Ras association domain family member 9)
- RFX8 (regulatory factor X8)
- RGS2 (regulator of G protein signaling 2)
- BPGM (bisphosphoglycerate mutase)
- GDAP1 (ganglioside induced differentiation associated protein 1)
- PCDHA6 (protocadherin alpha 6)
- SSUH2 (ssu-2 homolog)
- UPK1B (uroplakin 1B)
- SRR (serine racemase)
- KIT (KIT proto-oncogene, receptor tyrosine kinase)
- ATP2B1 (ATPase plasma membrane Ca2+ transporting 1)
- ZNF878 (zinc finger protein 878)
- ANAPC4 (anaphase promoting complex subunit 4)
- RALB (RAS like proto-oncogene B)
- UTP3 (UTP3 small subunit processome component)
- ZFAND5 (zinc finger AN1-type containing 5)
- REP15 (RAB15 effector protein)
- RASGEF1C (RasGEF domain family member 1C)
- SLC47A2 (solute carrier family 47 member 2)
- IFIH1 (interferon induced with helicase C domain 1)
- LRSAM1 (leucine rich repeat and sterile alpha motif containing 1)
- SEPTIN8 (septin 8)
- CERS4 (ceramide synthase 4)
- EFCAB8 (EF-hand calcium binding domain 8)
- SDS (serine dehydratase)
- GLT8D2 (glycosyltransferase 8 domain containing 2)
- PIMREG (PICALM interacting mitotic regulator)
- SLC71A2 (solute carrier family 71 member 2)
- TBKBP1 (TBK1 binding protein 1)
- HSPB6 (heat shock protein family B (small) member 6)
- H2AC14 (H2A clustered histone 14)
- PPP1R3D (protein phosphatase 1 regulatory subunit 3D)
- CYP3A7 (cytochrome P450 family 3 subfamily A member 7)
- COL8A2 (collagen type VIII alpha 2 chain)
- DUSP10 (dual specificity phosphatase 10)
- ANKRD7 (ankyrin repeat domain 7)
- RPL31 (ribosomal protein L31)
- BAG4 (BAG cochaperone 4)
- FRY (FRY microtubule binding protein)
- ROGDI (rogdi atypical leucine zipper)
- FLRT1 (fibronectin leucine rich transmembrane protein 1)
- REDIC1 (regulator of DNA class I crossover intermediates 1)
- TPK1 (thiamin pyrophosphokinase 1)
- AP2A2 (adaptor related protein complex 2 subunit alpha 2)
- PLIN3 (perilipin 3)
- CENPV (centromere protein V)
- TMEM218 (transmembrane protein 218)
- STAU1 (staufen double-stranded RNA binding protein 1)
- CAPN13 (calpain 13)
- FAM174B (family with sequence similarity 174 member B)
- PRSS23 (serine protease 23)
- HDAC1 (histone deacetylase 1)
- SGF29 (SAGA complex associated factor 29)
- COMMD2 (COMM domain containing 2)
- RDH14 (retinol dehydrogenase 14)
- MAP2K7 (mitogen-activated protein kinase kinase 7)
- AP2S1 (adaptor related protein complex 2 subunit sigma 1)
- MAFB (MAF bZIP transcription factor B)
- MIS18A (MIS18 kinetochore protein A)
- UGP2 (UDP-glucose pyrophosphorylase 2)
- TIGD2 (tigger transposable element derived 2)
- HEBP1 (heme binding protein 1)
- RPS6KB1 (ribosomal protein S6 kinase B1)
- KLF15 (KLF transcription factor 15)
- SRXN1 (sulfiredoxin 1)
- ZSWIM6 (zinc finger SWIM-type containing 6)
- TMEM256 (transmembrane protein 256)
- SIRT4 (sirtuin 4)
- SEC61A2 (SEC61 translocon subunit alpha 2)
- CFAP20DC (CFAP20 domain containing)
- PRPSAP1 (phosphoribosyl pyrophosphate synthetase associated protein 1)
- USH2A (usherin)
- PLCL1 (phospholipase C like 1 (inactive))
